# BRD-A25736793_everolimus_A375_24_h_0.37_um

Organism: Homo sapiens
Source: Harmonizome dataset LINCS L1000 CMAP Signatures of Differentially Expressed Genes for Small Molecules
Set type: small molecule perturbation
Association: gene-small molecule associations by differential expression of gene following small molecule perturbation
Measurement: gene expression by L1000 assay

Increased expression (79):
- SPRR3 (small proline rich protein 3)
- TCEAL9 (transcription elongation factor A like 9)
- UAP1 (UDP-N-acetylglucosamine pyrophosphorylase 1)
- HNRNPA0 (heterogeneous nuclear ribonucleoprotein A0)
- DSP (desmoplakin)
- THBS2 (thrombospondin 2)
- ACTA2 (actin alpha 2, smooth muscle)
- BACE2 (beta-secretase 2)
- RPL36 (ribosomal protein L36)
- CSRP1 (cysteine and glycine rich protein 1)
- MMP2 (matrix metallopeptidase 2)
- GPRC5A (G protein-coupled receptor class C group 5 member A)
- DUSP10 (dual specificity phosphatase 10)
- FBXL12 (F-box and leucine rich repeat protein 12)
- HEY1 (hes related family bHLH transcription factor with YRPW motif 1)
- TYMP (thymidine phosphorylase)
- SAT1 (spermidine/spermine N1-acetyltransferase 1)
- MAFF (MAF bZIP transcription factor F)
- TAGLN2 (transgelin 2)
- KRT14 (keratin 14)
- PLSCR3 (phospholipid scramblase 3)
- SLC1A1 (solute carrier family 1 member 1)
- SLC26A2 (solute carrier family 26 member 2)
- TENT5A (terminal nucleotidyltransferase 5A)
- VCAN (versican)
- TFAP2B (transcription factor AP-2 beta)
- 1060P11.3
- CD24 (CD24 molecule)
- PIEZO2 (piezo type mechanosensitive ion channel component 2)
- KDM5B (lysine demethylase 5B)
- SPRR1B (small proline rich protein 1B)
- TPM1 (tropomyosin 1)
- IRS2 (insulin receptor substrate 2)
- CES1 (carboxylesterase 1)
- VDAC1 (voltage dependent anion channel 1)
- CHIC2 (cysteine rich hydrophobic domain 2)
- UPK1B (uroplakin 1B)
- TMEM230 (transmembrane protein 230)
- KDM6B (lysine demethylase 6B)
- PSMD10 (proteasome 26S subunit, non-ATPase 10)
- WDTC1 (WD and tetratricopeptide repeats 1)
- TUBA1A (tubulin alpha 1a)
- FN1 (fibronectin 1)
- SELENOP (selenoprotein P)
- MAGED1 (MAGE family member D1)
- MTSS1 (MTSS I-BAR domain containing 1)
- GPX3 (glutathione peroxidase 3)
- NTS (neurotensin)
- MRPS16 (mitochondrial ribosomal protein S16)
- SCGB1A1 (secretoglobin family 1A member 1)
- ETS2 (ETS proto-oncogene 2, transcription factor)
- SDHC (succinate dehydrogenase complex subunit C)
- DKK1 (dickkopf Wnt signaling pathway inhibitor 1)
- MRPL33 (mitochondrial ribosomal protein L33)
- ALDOA (aldolase, fructose-bisphosphate A)
- MX2 (MX dynamin like GTPase 2)
- F13A1 (coagulation factor XIII A chain)
- SERPINB4 (serpin family B member 4)
- HMGA2 (high mobility group AT-hook 2)
- RBKS (ribokinase)
- TXNIP (thioredoxin interacting protein)
- POLD4 (DNA polymerase delta 4, accessory subunit)
- PRAF2 (PRA1 domain family member 2)
- KCNMA1 (potassium calcium-activated channel subfamily M alpha 1)
- CYBA (cytochrome b-245 alpha chain)
- MACROH2A2 (macroH2A.2 histone)
- NREP (neuronal regeneration related protein)
- BEX3 (brain expressed X-linked 3)
- TUG1 (taurine up-regulated 1)
- PER2 (period circadian regulator 2)
- YBX3 (Y-box binding protein 3)
- INAVA (innate immunity activator)
- KRT23 (keratin 23)
- SERPINB3 (serpin family B member 3)
- CLGN (calmegin)
- TRIOBP (TRIO and F-actin binding protein)
- SPEN (spen family transcriptional repressor)
- GSTP1 (glutathione S-transferase pi 1)
- IGF1R (insulin like growth factor 1 receptor)

Decreased expression (60):
- PDE4B (phosphodiesterase 4B)
- FOXJ3 (forkhead box J3)
- TSPAN13 (tetraspanin 13)
- TMEM47 (transmembrane protein 47)
- MCAM (melanoma cell adhesion molecule)
- BST2 (bone marrow stromal cell antigen 2)
- CA2 (carbonic anhydrase 2)
- MMP12 (matrix metallopeptidase 12)
- NR2F2 (nuclear receptor subfamily 2 group F member 2)
- CLPX (caseinolytic mitochondrial matrix peptidase chaperone subunit X)
- BLNK (B cell linker)
- IGHM (immunoglobulin heavy constant mu)
- AQP3 (aquaporin 3 (Gill blood group))
- ALDOC (aldolase, fructose-bisphosphate C)
- TBC1D4 (TBC1 domain family member 4)
- ADGRG1 (adhesion G protein-coupled receptor G1)
- PCP4 (Purkinje cell protein 4)
- SPON1 (spondin 1)
- MRPL19 (mitochondrial ribosomal protein L19)
- PON2 (paraoxonase 2)
- HEATR1 (HEAT repeat containing 1)
- CYTIP (cytohesin 1 interacting protein)
- EPHA3 (EPH receptor A3)
- GNA14 (G protein subunit alpha 14)
- RPS6KA1 (ribosomal protein S6 kinase A1)
- FAM13A (family with sequence similarity 13 member A)
- DCPH1 (damage control phosphatase 1)
- SORL1 (sortilin related receptor 1)
- PRR15L (proline rich 15 like)
- HOXA5 (homeobox A5)
- HSPD1 (heat shock protein family D (Hsp60) member 1)
- TYMS (thymidylate synthetase)
- QPRT (quinolinate phosphoribosyltransferase)
- DNAJB1 (DnaJ heat shock protein family (Hsp40) member B1)
- CLU (clusterin)
- EDNRB (endothelin receptor type B)
- HSPH1 (heat shock protein family H (Hsp110) member 1)
- CHST15 (carbohydrate sulfotransferase 15)
- FOLR1 (folate receptor alpha)
- ABCG2 (ATP binding cassette subfamily G member 2 (JR blood group))
- EPHX1 (epoxide hydrolase 1)
- SLC39A8 (solute carrier family 39 member 8)
- CDS1 (CDP-diacylglycerol synthase 1)
- HSPA1A (heat shock protein family A (Hsp70) member 1A)
- PRKACB (protein kinase cAMP-activated catalytic subunit beta)
- TFF1 (trefoil factor 1)
- PTGDS (prostaglandin D2 synthase)
- HOPX (HOP homeobox)
- C7 (complement C7)
- ESR1 (estrogen receptor 1)
- MRPS2 (mitochondrial ribosomal protein S2)
- GDF15 (growth differentiation factor 15)
- USP14 (ubiquitin specific peptidase 14)
- TGFBR2 (transforming growth factor beta receptor 2)
- SLC35D1 (solute carrier family 35 member D1)
- BNIP3 (BCL2 interacting protein 3)
- GRWD1 (glutamate rich WD repeat containing 1)
- OSBPL10 (oxysterol binding protein like 10)
- TTC39A (tetratricopeptide repeat domain 39A)
- LAMP5 (lysosome associated membrane protein 5)
